Set: RIOK3 knockdown 96h A375
Species: Homo sapiens
Database: Enrichr library L1000 Kinase and GPCR Perturbations
Set type: genes differentially expressed after knockdown, knockout, mutation or overexpression of the named gene
Resource: https://clue.io/

Up-regulated or higher (300):
HECW1, APC, TMEM144, BRD4, TCF7, PGPEP1, RANBP2, ZNF780B, REPS1, B3GALT1, CDH15, LCOR, JHY, ZFR2, TIAM2, TBX1, EDA, LOC729164, ENOX2, AKIRIN2-AS1, ZBTB7A, SREK1IP1, TOB2, DYM, OR3A3,
INTS3, FSCN2, ALX3, GOLGB1, PDE4DIP, KIAA0319, CA5B, GALR2, FBXL18, ZNF224, TRAV8-3, ZNF345, ZNF562, ZNF140, ZNF419, MRPL41, PCDHA2, GON4L, TEX41, PLA2G6, RNF216, L3MBTL1, DENND6B, ITSN2, TEX14,
PRX, SNRNP200, TRD, FAM135A, MAK, GPR37L1, DDX27, BLZF1, HCN2, PDE4C, TCF20, CARD14, GPR25, TRIM33, CLCN4, RAP2B, TMC7, USP34, SLC24A1, IDS, ZKSCAN1, G6PC2, TRPC5, LOC145678, TBX4,
PCDH11Y, SIRT5, PRKACG, KRT12, LOC100093698, ZCCHC14, SLC4A10, GNAI1, APOOL, OR6A2, LOC92249, PSEN2, SUN1, ZNF471, ZNF518A, DNASE1L2, MYH15, PDE1B, RPS6KA6, OXCT2, NR5A1, FMO6P, ZNF44, CMKLR2, RGS7,
ZNF440, NPPA, ZNF695, PRLH, OR7A10, KRTAP5-9, RELA, MAP2K5, PEX16, DNAJC4, KNL1, PARP6, XIAP, DYRK1B, TMEM63A, ZNF223, PWAR5, MTRF1L, KEAP1, KCTD13, VEZT, PDE6B, OSBP, RAPSN, SUGP2,
PSG11, TRPM8, DGCR6L, TJAP1, SLC35E1, PHF20, LDAF1, ADAMTSL2, SLC22A13, STEEP1, GCK, HPS1, CTAGE1, NPY4R, MGAT4C, MUSK, FETUB, GPLD1, CUEDC1, SRPK3, ZSWIM1, ZNF814, GPR6, MAML3, TAS2R4,
DVL2, ADCY1, POLR2J4, DGKB, NYX, EPS15L1, LINC02249, CDADC1, LFNG, PCDHGB5, GDAP1, FAM224A, EXOC7, CSNK1D, CFAP46, PRKCQ, TRIM62, WNT11, DDX52, TTLL5, DCAF8, PDE6A, RAB40A, DOP1A, NIPSNAP3B,
RGS6, METTL8, WNK1, PDZD7, PVT1, INTS7, ERC1, BAIAP2L2, ABCA2, QPCTL, AGL, EZH1, GNRH1, LY9, ACTN3, KLK14, TAS2R14, AGAP2, SLC9A7, DCAF4, KDM5B, GOLGA1, RPS29, OSBPL7, FLJ42627,
SPATA6L, ULK4, PAX1, MMP27, SLC2A4, LRRC3, NOP14-AS1, RHPN1-AS1, MAGEB3, HYDIN, HCG4, CALCR, EPHA3, ZNF446, TACR1, PPP2R2B, KRTAP1-1, MFAP3L, GPR135, KIAA0087, DLX4, CUL7, BBS9, TECTA, BMP8B,
MAGEA8, TNPO2, ROCK2, KCNJ14, CACNA2D1, PIK3R2, ZNF221, LOC647070, TAOK3, TRGV5, ZNF235, SPICE1, DIAPH3, LMO7, ZNF460, USP2, CDC16, RPL37, WRNIP1, PHF20L1, AQR, GARNL3, ARL4D, SYT12, TRHR,
PODNL1, CHRNE, BAZ2A, KCNJ10, DMP1, ETV3, WDTC1, C14ORF56, GHR, DIS3, UBAP2L, MAU2, ZNF3, CHRNB3, MPL, CLTCL1, NKX2-5, DIAPH2-AS1, NUDT7, ZNF574, DTNA, DCAF13, TUBGCP4, DLGAP4, KRT84,
MTNR1B, AGGF1, CYP2U1, RNF40, TAS2R7, ENGASE, FCN2, KCNJ9, CHRND, FLJ11292, RAB3GAP2, LOC100272228, ZBTB22, AMELX, ANKMY1, GNAT2, POM121, CSF2, NDUFAF5, SPOCK3, MED12, GP6, MAST2, CXCR5, CCDC82

Down-regulated or lower (300):
SYPL1, KRT32, EPHA5, SAP30, ABI2, ABCB8, C1QL1, GLYR1, PIGQ, BCAT2, GIN1, JPT2, CDKN2B, ADAMTS8, NUP205, SLC35D2, NPY2R, RPS24, ENTPD7, NCLN, ARF6, TMED5, ACE, BNIP1, SNX4,
CHRNA6, CYP2A7P1, LPAR3, ARMC8, ABRAXAS2, CLTA, PAK2, CNTLN, RALB, PRPF31, GTSE1, CDK1, PRKCA, THPO, TOP3A, OR10C1, CMA1, TOLLIP, PPP2R5A, SPHK2, PPP2R1B, KLHL22, MT2A, FTSJ1, ACVR1B,
POLD1, KRT37, GIP, KRT38, SIRT4, AGPS, CADM4, FGF23, GLRX3, NRXN1, FER1L4, LINC00474, GLRA1, EYA3, PICALM, MORC3, CNTNAP1, AGFG1, PTTG3P, DNM1, TIAL1, SLC16A3, F2RL2, CINP, H4C13,
FLOT1, TSPAN4, ZNF143, KIF18B, PKD2L1, GNG3, OTUD7B, OSM, TUBA8, CDC25C, SLC5A4, LOXL2, H4C1, TNFRSF25, THOP1, CXCR6, MT1H, ERCC8, ADCY10, TSPAN9, ATP6V0A2, TARBP2, DR1, ASIC1, LDHB,
ZBTB32, CDC23, ROR2, NEIL3, KLK15, LARP7, DBNDD1, MAP3K14, CDCA3, WDR59, SLC4A8, ARFIP1, GINS3, PCNA, HTR5A, PFDN1, NCBP1, H3-4, SDF2, KCNA2, NF2, UMPS, SPTLC1, CNTN6, SLC25A40,
GTF2A2, PFN1, COQ3, ZCCHC4, MTPAP, HJURP, ADAM19, AQP7, HTR1E, PFKFB4, BUB1, UBTF, EML4, SMO, PCTP, KPNA1, RPL7A, MOSPD3, NRF1, ZNF41, TMEM209, TEX13A, NEUROD4, PLK4, DLGAP1,
ARRB2, RBBP9, ING1, PLCH1, NIPSNAP1, KIF25, TMEM160, TPI1, ARMC7, PPP2CA, PPIAL4A, BRF1, EMC8, LIMD1, MTHFR, ERCC6L, THOC5, DEPDC1, KRT35, GRM1, PNLIPRP1, NUMB, PTPRJ, POLDIP3, TMEM208,
ZP2, GEMIN2, NUDT6, IPO8, MT1G, MOGAT2, YAF2, CALD1, CHAF1B, EMC1, SEMA4G, ANGPT4, PRUNE1, FANCA, ELAC1, PML, MMP16, P4HA2, MLLT10, TPM1, ARL3, KANK1, EXOG, SSTR5, H4C4,
KCNK7, FBXL8, NUDT21, BRDT, ST3GAL4, LOC100507284, MATK, OPRM1, NUP88, ADAM18, RAB40C, P2RX2, LLPH, DTYMK, CDKN2D, DHX38, CENPA, NCAPH2, BHLHE40, APTX, CRADD, MTMR2, NOL12, PHTF2, MT1X,
KAT8, IFNG, NECTIN1, TRIO, LIM2, ZNF484, ANP32CP, ARK2N, MBTPS2, SYNGR4, MT1HL1, RRH, H2BC11, TTK, STX3, ANXA2, GFRA2, CDH18, LMAN2, CHAF1A, CEP76, ADAM5, MXD3, DOLPP1, CABP1,
GRK3, AP4S1, MYCNOS, NOX3, NEK2, PCYT1A, GUCA1B, RYK, METTL4, KIF22, MATN4, KANK3, DEF8, LBR, KLF8, ATG5, KIF15, STRA6, H2BC3, XPNPEP1, TAAR3P, BRD8, NEDD8, FAM114A2, IL4,
TYRO3, PLK1, CCNA2, SLC4A7, GFRA3, PIK3C3, KCNJ13, OR5I1, EIF4EBP2, PDIA2, SLC9D1, BOLA1, GPD2, NDC1, NASP, DDX28, TNFRSF8, KSR1, HP1BP3, RPS12, RAC3, NKX6-1, NPAS1, RHBDD3, ADAM10
